Organism: Homo sapiens
Source: Harmonizome dataset Carcinogenome Chemical Perturbation Carcinogenicity Signatures
Set type: small molecule perturbation
Association: gene-small molecule perturbation associations by differential expression of gene following small molecule perturbation
Measurement: gene expression by L1000 assay

Increased expression (187):
CNPY3, CDPF1, TIMP2, ASCC3, MVP, BAD, BZW2, CTSL, EGF, AMDHD2, POLD4, INPP1, LRP10, MINDY1, STX1A, RRAGA, CCL2, PTGS2, CHN1, NOSIP, SFTPB, TUBB6, CBR3, CXCL2, SQOR,
PARP2, GNAI1, HLA-DRA, NR3C1, FOSL1, ACOT9, TMEM109, BLCAP, DHRS7, BPHL, IKZF1, ANKRD36C, PSMD2, CASC3, FIS1, PACSIN3, SACM1L, RELB, EGR1, DYNC1H1, GRB10, BATF, PCBD1, MACF1, KDM5A,
HERC6, STK10, PRKCD, MICALL1, THTPA, RALB, CFLAR, ALAS1, MED15, S100A4, GADD45GIP1, RTF2, LOC124907782, E2F2, PLS1, RANBP2, NFKBIB, MECR, RPS6KA1, SLC12A9, LIF, DPF2, IDH3G, DNAJB2, SRC,
BLVRA, USP19, CHMP6, ECI2, DUX4, GLRX, MAP7D1, GPATCH3, ARHGAP12, STX4, EVA1B, COG4, SF3B2, TIMM13, CDC25B, CLPX, MRPS2, BCL2L10, TRAPPC8, WDR37, CHERP, UGGT1, VGLL4, TWF2, DCTN1,
EIF2B2, TNFSF10, MICAL1, GIPC1, UBR2, KCNG2, STAMBP, PANX1, FCER1G, NLRP2B, BICD2, GAK, ZDHHC24, CLDN8, DUSP14, SLC35F6, SRP54, SETBP1, PRMT5, PPP1R14B, MAPK13, SACS, REV3L, BAZ1A, TOP6BL,
UBE2A, RPL39L, CDC45, CSAG2, MBTPS1, LAIR2, HLA-DRB4, PIK3R4, CUL7, PCDHB11, RBFA, GET3, HAND2, CILK1, BTBD2, EIF5AL1, PDE1A, DNM2, E4F1, STAP2, DGKG, CYCS, SNAPC2, APH1B, SHC1,
ATG7, WDR44, FAT1, TOMM34, MAPKAP1, IGF2R, TRIB1, ERCC1, MPIG6B, PTGES2, TBX19, DUSP6, RGPD2, ILF2, GSTA4, SMAD3, IL6R, KLF13, SMARCD2, TBL3, TBXT, PNMA3, ADAMTS3, CAVIN2, ANGPTL4,
LOC124908558, DVL1, TGM5, HOMER2, TRIM27, PCBP4, TMEM50A, MZT2B, ZBTB38, PUM1, UBXN4, EIF6

Decreased expression (115):
LDHD, ISOC1, C5, SLC7A5, FGFR4, PECR, IARS2, FDFT1, ZW10, PTPRK, CDKN1B, SOAT2, LSM6, NGRN, HMGCR, HMGCS1, TARBP1, CRELD2, CEBPA, ABCB6, AURKB, TCTN1, PGM1, ITGB1BP1, GDPD5,
KIF14, EXT1, GOLT1B, ZDHHC6, MSMO1, DENND2D, FAIM, ALDOC, CLIC4, DSCC1, MAPKAPK5, CHEK1, ABL1, SCD, TAF1A, HERPUD1, TNIP1, PSRC1, IDH1, CCDC51, HSPA1A, UROS, TRIB3, PSMG1, TRAF5,
SLC37A4, CCNB2, TMEM97, DUSP11, PHGDH, MSH2, RHOBTB1, PKIG, ECH1, ASAH1, DDIT4, EBAG9, C2CD5, ZNF586, OGFOD1, UGDH, RIDA, WDR76, ARID5B, EAPP, SUPV3L1, INHBE, GMCL1, RUVBL1, HTRA1,
HEMK2, UBE2V2, SYNE2, PEX11A, ZDHHC4, SLC25A13, CTSD, AGMAT, SQLE, PRCP, CMAS, RAI14, LOC102724560, GNAS, MRPL44, MORF4L1, NR1H4, CEBPG, PTEN, DGKH, CHRNA5, ITPKB, ATRNL1, OAT, R3HCC1L,
ST6GALNAC2, ATP6V0B, DENND10, PDF, TCERG1, AVPI1, ENTPD7, IDI1, HIKESHI, TAF5L, OPRK1, CELSR2, CYP51A1, AIRIM, EXO1

Gene set: CRCGN013_HEPG2_24H:P02
disulfiram 20.0 um perturbation at 24 h in HEPG2 (Carcinogenome)
